Organism: Homo sapiens
Source: Harmonizome dataset LINCS L1000 CMAP Chemical Perturbation Consensus Signatures
Set type: small molecule perturbation
Association: gene-small molecule associations by differential expression of gene following small molecule perturbation
Measurement: gene expression by L1000 assay

Increased expression (225):
ENY2, ELOC, OTUD3, GMNN, PTTG1, CDKN3, ARMC9, CUL5, CDK1, ARID4A, H2BC12, SLIRP, ACSL4, CNIH4, ZNF410, PRKAB2, TBK1, CLINT1, IMPA1, RBM25, KLHL29, IFNGR1, PLEKHF2, DEPDC1, HSPA2,
TFAM, RWDD1, PSMA3, NUDT21, FOXN2, COX17, KPNA2, RB1CC1, PSMG2, CNIH1, INPP5B, SNRPG, SAR1B, ACTR10, RLIG1, NDUFB1, IL1RAP, MBIP, ARL6IP1, PFDN4, VPS13A, CNGB3, FBXO5, TRIM23, G3BP1,
RANBP17, IFI44, VBP1, CSE1L, EMC3, ATP6V1C1, ASPM, CUL3, USPL1, C1orf50, PTS, MRPL22, GCH1, CGRRF1, CSTF3, COIL, RAB2A, DCTN4, PSEN1, TMEM70, ATG2B, ANKRD46, ATG14, ZNF345, MOB4,
MMP3, ZBTB11, UBE2W, GTF2B, PEF1, UCHL3, YTHDF3, SNX19, AGO3, PDCD10, CSN3, ARMC8, FLRT3, UBE2D1, GGH, HLTF, TIPRL, SKP1, TDG, COL4A3, COXFA4, NHS, PPP6C, HMMR, GGPS1,
ACBD3, FBXO34, UBE2V2, LYPLA1, LATS1, DUOX2, COL4A4, TMX1, ARMCX1, FASTKD3, PTTG3P, IFIT1, SSR1, DCAF4, TGDS, HELZ, TAF2, CARTPT, VTI1B, IFI44L, AREL1, PSG4, COX7B, CEP15, NR2C1,
THAP1, ITGB3BP, CEPT1, RAB8B, ZCCHC10, SENP5, SPP2, ATP5ME, NDUFB7, CENPA, RACGAP1, CNOT8, DCTN3, RPL26L1, TNFRSF10D, TSPAN6, TIMM17A, CLK4, SIM1, DICER1, BIRC5, RHCG, LRRC40, GAPVD1, HS3ST3A1,
ATP6V1A, CYP7B1, CDK7, SGPP1, MORC3, CPNE3, TOPORS, METTL4, MMRN1, SLC39A9, ZNF468, RPS14P3, TTK, FBXO21, CLEC1B, FAM193B, KCNE4, UBXN2B, ATG16L1, TWSG1, FBXO9, TUBA1B, TYMS, CYP4A11, ANKRD12,
SHOC2, BCAS2, IFI27, PRP4K, ZNF223, PRCC, AURKA, PPP4R2, CCL20, MED13, PCSK2, SAMSN1, SYNJ1, CKAP2, CD46, UBE2NL, RADX, TRMT112, COX6C, SUMO1, GNAI3, UGCG, ZNF335, ST7L, MKRN2,
HMGB3, TMCO1, FAM13B, RBBP8, HIF1A, SNRPF, MAPK1IP1L, DAZL, ZNF175, COMMD8, RCHY1, PRUNE1, NUSAP1, ASNSD1, KATNA1, SLC30A5, SNX16, SLC16A7, RSRP1, SPTSSA, PALS1, GSTA4, EEF1E1, DNASE1L3, KIT

Decreased expression (264):
RIPOR1, GPR161, ADGRG1, TWF2, TBC1D22A, DENND5B, SECTM1, PLEKHA6, PDE1B, ROM1, GPRC5B, CAPN2, OPLAH, RFC2, SLC29A1, MAK, PPARG, ADGRE5, TAPBPL, EFNB3, ALX3, SLC25A13, AMDHD2, ARL4C, LRRC23,
EPB41L1, CCDC134, C6orf47, PYCR3, ZNF91, HES1, ZKSCAN1, PLA2G7, SFMBT1, UNC5B, ABCG2, PACSIN3, OGFOD2, PCDHA5, AGBL2, TRIM16, INSRR, POLR1E, PARN, CCS, KDELR3, ZBBX, MUS81, GPR162, CFAP298,
CLMN, MAP7D1, RAB36, PDE9A, DNAJC22, NOS3, PDIA2, DIO3, GSDMD, RPS27, ERAP2, NDUFS2, LTBR, TMEM131, DYNC2I1, LGI2, DMP1, GAS2L1, TSC22D1, CCDC85B, EFS, MYO5C, S100A3, FKBP2, NHERF4,
TMEM121, MELTF, IFT140, LETM1, PKP3, EVX1, P2RY4, CLXN, PDLIM1, PCDHB1, EML3, CYB5R2, BCAR3, CTSZ, CORO2A, CROCC, SHANK1, PICK1, KNOP1, EGFL7, DENND4C, DTNB, GRAMD1B, ALDH3B1, SEPTIN9,
CSTPP1, TMC6, UBXN7, PAQR4, NFKBIE, BARX1, TNS4, DHTKD1, PLEKHA1, HDAC11, CLEC16A, PRR7, ENTREP3, KLC2, METRN, MR1, CFAP45, NAA80, SCNN1B, DNAAF8, ADAMTSL2, KCNJ6, IGF1R, KCNA4, HIP1,
ADGRL1, MUTYH, PFKP, GAST, TOE1, TRMT2A, RRP7A, LRFN3, EGLN3, MICAL2, CACNA1I, KCTD17, HS3ST2, RAI14, ABCC1, EYA2, CTDNEP1, HYI, FZD2, IL18BP, USP5, LAMA5, ANXA11, FEZ2, KCNJ4,
PPP1R1A, CA6, JAG2, B4GALNT1, PRRX2, ZNF629, RING1, LOXL3, CCN6, CLCN2, HGH1, CDH22, ACTR3B, AARSD1, TDRKH, RIN3, PLCB2, DNAH9, TLE5, COL11A2, CD1B, SRR, NAGLU, MYO1C, SOX2,
CRIP1, TP53I11, TLE2, HEMK1, GJC2, ZC4H2, SLC52A2, PIGO, CKAP4, RRP1, DCLK2, AKAP12, RPS23, FBXL6, PGGHG, ACD, SLC6A4, ANKH, LIG3, PLSCR3, SMAD6, BSPRY, LHX1, CHST3, LPCAT3,
CSNK1G2, PLCE1, RGP1, XYLB, GEMIN4, RNPEPL1, NDUFAF3, OR7E14P, ITGA7, CFAP46, UBE2E3, RHOT2, ACR, UPK1B, TAF6L, NLRX1, OSBP2, KIF3B, PCDHA3, WDR13, DGKA, RNF126, RGL2, ETV4, DUSP4,
VILL, PMEPA1, NMT2, ARHGEF40, POF1B, AXL, NUDT18, NAAA, NCAPD2, NTRK3, CSGALNACT1, CTBP2, CABP2, TLCD3A, MYO1E, DUS2, POMT2, CACNA1A, ADCY2, CAMK1D, HAAO, DVL1, PXN, STYXL1, SLC19A1,
STAT3, EIPR1, DOHH, PAX6, ADM2, CAVIN1, EFNA4, SLC6A7, GCNT3, FGF6, PARP3, FHIP2B, SOX9, BATF

Gene set: BRD-K04195898
